Ixazomib_NCI-H23
Homo sapiens, Harmonizome dataset Tahoe Therapeutics Tahoe 100M Perturbation Atlas

Ixazomib perturbation in NCI-H23 cell line (Tahoe Therapeutics)

Set type: drug perturbation
Association: gene-drug perturbation associations by differential expression of gene following drug perturbation
Measurement: gene expression by RNA-seq

Increased expression (100):
AKAP12, HSP90AB1, ITPR2, GRAMD1B, MCL1, THSD4, YBX3, EEF2, TPM3, IMMP2L, PDE4D, AFF3, MTHFD1L, DOCK5, FMNL2, MACF1, PITPNC1, EIF4G3, HMGA2, VCL, ITGB1, HNRNPA2B1, TANC2, EIF2AK2, HSP90AA1,
KCNMA1, CSGALNACT1, ERC1, DNAJC5, HERC4, MDGA2, PCBP2, FNDC3B, PDLIM5, DNAJA1, HIVEP2, SHANK2, ACTN1, TAS2R14, RIMS2, AGAP1, PRKDC, HSPA8, ERRFI1, ASAP1, PYGL, OSMR, ZSWIM6, CANX, RAD51B,
IGF1R, KRT18, ADAR, SYNE2, WWOX, ELL2, HSPD1, AHNAK, ITGA2, EXT1, STC1, HNRNPU, DST, PRH1, LOXL2, RABGAP1L, MYH9, VMP1, GBE1, EXOC4, PMEPA1, CCT3, TPM4, SMURF2, INTS6,
AEBP2, LPP, PPP6R3, CUX1, USP34, CTTN, APP, RNF213, RAB7A, BZW1, IFI6, WWTR1, PHLDB2, SCD, ATXN1, XPOT, SEMA3C, DIAPH2, YWHAE, CAVIN1, BPTF, PRKCE, PTPRN2, DOCK1, KTN1

Decreased expression (100):
- TXNRD1 (thioredoxin reductase 1)
- GAPDH (glyceraldehyde-3-phosphate dehydrogenase)
- PHIP (PHIP subunit of CUL4-Ring ligase complex)
- RTN4 (reticulon 4)
- PABPC1 (poly(A) binding protein cytoplasmic 1)
- TMEM165 (transmembrane protein 165)
- TFPI2 (tissue factor pathway inhibitor 2)
- RUSC2 (RUN and SH3 domain containing 2)
- KDM3A (lysine demethylase 3A)
- WSB1 (WD repeat and SOCS box containing 1)
- POLR2A (RNA polymerase II subunit A)
- ARID2 (AT-rich interaction domain 2)
- MIS18BP1 (MIS18 binding protein 1)
- CAPZA1 (capping actin protein of muscle Z-line subunit alpha 1)
- MAP3K2 (mitogen-activated protein kinase kinase kinase 2)
- ZNF292 (zinc finger protein 292)
- WASF2 (WASP family member 2)
- HSPA5 (heat shock protein family A (Hsp70) member 5)
- PNISR (PNN interacting serine and arginine rich protein)
- CEP95 (centrosomal protein 95)
- RPL35A (ribosomal protein L35a)
- RNF38 (ring finger protein 38)
- BBX (BBX high mobility group box domain containing)
- NCAPD2 (non-SMC condensin I complex subunit D2)
- RPL12 (ribosomal protein L12)
- TFG (trafficking from ER to golgi regulator)
- EGR1 (early growth response 1)
- HMGA1 (high mobility group AT-hook 1)
- STIL (STIL centriolar assembly protein)
- EMSY (EMSY transcriptional repressor, BRCA2 interacting)
- BRWD3 (bromodomain and WD repeat domain containing 3)
- H1-0 (H1.0 linker histone)
- TNPO3 (transportin 3)
- LUC7L2 (LUC7 like 2, pre-mRNA splicing factor)
- FOXO3 (forkhead box O3)
- CBFA2T2 (CBFA2/RUNX1 partner transcriptional co-repressor 2)
- PUM2 (pumilio RNA binding family member 2)
- TRPC4AP (transient receptor potential cation channel subfamily C member 4 associated protein)
- DLGAP5 (DLG associated protein 5)
- ANKRD12 (ankyrin repeat domain 12)
- ZFR (zinc finger RNA binding protein)
- SINHCAF (SIN3-HDAC complex associated factor)
- NACA (nascent polypeptide associated complex subunit alpha)
- PPP3R1 (protein phosphatase 3 regulatory subunit B, alpha)
- GNAS (GNAS complex locus)
- FBXO34 (F-box protein 34)
- PREPL (prolyl endopeptidase like)
- CDK19 (cyclin dependent kinase 19)
- PFN1 (profilin 1)
- TMEM39A (transmembrane protein 39A)
- RASA2 (RAS p21 protein activator 2)
- HIBADH (3-hydroxyisobutyrate dehydrogenase)
- TOP2A (DNA topoisomerase II alpha)
- TIGAR (TP53 induced glycolysis regulatory phosphatase)
- RPS15 (ribosomal protein S15)
- GORASP2 (golgi reassembly stacking protein 2)
- RPS21 (ribosomal protein S21)
- MON2 (MON2 regulator of endosome-to-Golgi trafficking)
- ZFP64 (ZFP64 zinc finger protein)
- CCNL1 (cyclin L1)
- GGNBP2 (gametogenetin binding protein 2)
- RAP1A (RAP1A, member of RAS oncogene family)
- RAB1A (RAB1A, member RAS oncogene family)
- GOLGA4 (golgin A4)
- PALS2 (protein associated with LIN7 2, MAGUK p55 family member)
- THOC1 (THO complex subunit 1)
- MAP3K14 (mitogen-activated protein kinase kinase kinase 14)
- TAB2 (TGF-beta activated kinase 1 (MAP3K7) binding protein 2)
- CCDC14 (coiled-coil domain containing 14)
- MTF2 (metal response element binding transcription factor 2)
- CIRSR (corepressor of RBPJ and splicing regulator)
- GOLT1B (golgi transport 1B)
- NUCKS1 (nuclear casein kinase and cyclin dependent kinase substrate 1)
- PIP5K1A (phosphatidylinositol-4-phosphate 5-kinase type 1 alpha)
- LCORL (ligand dependent nuclear receptor corepressor like)
- TBC1D23 (TBC1 domain family member 23)
- BUB1 (BUB1 mitotic checkpoint serine/threonine kinase)
- XPO1 (exportin 1)
- SMC4 (structural maintenance of chromosomes 4)
- OGA (O-GlcNAcase)
- NCOA6 (nuclear receptor coactivator 6)
- RPL37A (ribosomal protein L37a)
- RPS29 (ribosomal protein S29)
- GATAD2B (GATA zinc finger domain containing 2B)
- SREBF2 (sterol regulatory element binding transcription factor 2)
- GCC2 (GRIP and coiled-coil domain containing 2)
- PDPK1 (3-phosphoinositide dependent protein kinase 1)
- ANAPC5 (anaphase promoting complex subunit 5)
- RB1CC1 (RB1 inducible coiled-coil 1)
- RFX7 (regulatory factor X7)
- ARL6IP1 (ARL6 interacting reticulophagy regulator 1)
- RPL28 (ribosomal protein L28)
- TMEM263 (transmembrane protein 263)
- COG5 (component of oligomeric golgi complex 5)
- GARS1 (glycyl-tRNA synthetase 1)
- NEK7 (NIMA related kinase 7)
- GMCL1 (germ cell-less 1, spermatogenesis associated)
- PALS1 (protein associated with LIN7 1, MAGUK p55 family member)
- ACBD3 (acyl-CoA binding domain containing 3)
- NDC80 (NDC80 kinetochore complex component)
